# beta-CCP

Organism: Homo sapiens
Source: Enrichr library LINCS L1000 Chem Pert Consensus Sigs
Set type: genes differentially expressed after treatment with a drug or compound
Resource: https://maayanlab.cloud/sigcom-lincs/#/Download

Up-regulated or higher (247):
CTSS, TPD52, CPT1A, WDR41, GATA6, ARAP2, GUCY1A1, CYBA, FIS1, KAT2B, THY1, IFITM1, CHST2, IFI27, ISLR, CCR2, CFI, TAF10, MAP2K2, SLC15A2, RGS4, ENC1, SLF2, CUEDC2, HEPH,
IFIT2, FXYD3, CXCL10, ENPP4, SRGN, TSPAN5, STAT4, SMAD7, CDC20, CCNB1, IRF1, PLAAT4, PTPRD, CASP1, AXL, CXCL13, MOXD1, CLIC5, FCGR3B, ANO3, TGIF1, ST3GAL5, CSRP1, ANKRD6, MMP9,
KCTD14, PTTG1, RCN2, MT1HL1, FGFR3, LGR5, MT1H, IFITM2, CD200, ICAM1, TNNC1, GPM6B, SLCO1B3, S100P, EMP2, BGN, RAD23A, DKK1, RNF130, SEL1L3, SF3A2, DKK3, PRR5L, IFIH1, NPC2,
CEP55, CERS6, MLC1, CD38, GPX7, GPI, PKP2, CAPN3, TCF21, MFAP3L, SH3BGRL3, SLC1A1, TCTN1, ATP10B, CTSO, MDFIC, MT2A, ITM2C, ERGIC2, MT1F, LAMP5, USP11, ADGRL2, MED13, IDS,
CYCS, PUF60, CANT1, LYPD1, ARPC4, MT1E, WIF1, CD53, ABCC5, EIF5A, FCER1G, TBX2, ALDH5A1, EEF1D, MNAT1, PTGDS, COL11A1, NEDD9, HGF, CST7, TIMM22, LMNB2, FEZ2, ME2, AMPD1,
ANXA6, LEF1, IKZF1, FMO3, MZB1, FABP1, GRAMD1C, GAD1, ALG8, ATP5F1D, CEP57, PTCH1, PLSCR3, KRT20, SULF1, DAPK1, GPX1, MT1G, ADD3, SELPLG, CRIP1, TEX10, PNMA2, HPGD, IFI30,
NDNF, NTS, EMILIN1, PRF1, DDHD2, ITGA6, ACSL5, AMIGO2, PLLP, BCAS1, XAF1, SERPINA1, BOP1, SLC2A10, HSD11B1, PLAC8, AGR2, OPTN, TBCB, CLCA1, UGT8, XK, NKG7, NKX2-2, EMP3,
NGRN, DNTTIP2, VDAC1, P4HA1, CA2, METRN, ANO1, DACT1, PENK, HOMER1, TENT5C, NAT2, TAP1, CHI3L1, RBM34, NINJ2, PCDH9, STK26, TSPAN8, BLNK, PAK1, MXRA7, ALCAM, CCNE2, ID4,
NUDT4, CELF2, APOBEC3G, SLC26A3, TSPAN13, SPINK1, PPDPF, HAPLN1, HNRNPL, POLR2I, PEG3, SOSTDC1, PCDH17, KRT19, SERPINE2, KRT8, ITGA4, MBP, GZMA, EYA2, MMP12, RASGRP1, SATB2, RHOB, CCL5,
TNS3, MICAL2, FAR2, PDGFRA, UBE2S, GRB14, SLC67A1, KIFAP3, PTBP3, TFAP2A, GZMB, SCGB2A1, MMP7, CKS2, HMMR, PLEKHJ1, FCHSD2, RAB15, SLC26A2, PLBD1, CD8A, PLAAT3

Down-regulated or lower (241):
ABCC8, ACKR1, ACO1, ACSL1, ACTG2, ADCY1, ADIPOQ, AGTR1, AKR1C1, AKR1C2, ANXA1, APOD, APOLD1, AQP1, ARFGAP3, ARHGAP29, ARHGEF3, ASPH, ATP13A3, ATP1A1, ATP6AP2, ATP8B1, AZGP1, BEX4, BHMT2,
CALML3, CAST, CBS, CCN3, CD36, CD44, CD99, CDC25B, CDH6, CHAC1, CHGB, CHRDL1, CLDN4, CLDN7, CLIC4, COG5, COG7, COL15A1, CPE, CRABP2, CRCT1, CRYBG1, CST6, CSTA, CXCL12,
CYP1B1, CYP51A1, CYTL1, DCLK1, DDX3Y, DEFB1, DEGS1, DLD, DPP4, DPYSL3, EGR2, EIF1AY, EIF3L, ELOVL5, EMP1, ENPP1, EPB41L3, EPHX3, F3, FABP4, FBXL12, FCER1A, FGF13, FGFBP1, FHL1,
FOSB, FZD7, G6PD, GABRE, GAL, GALNT14, GEM, GLA, GNG11, GNS, GPATCH8, GPX3, GRB7, GREM1, GSN, GTF2H3, HBB, HLA-B, HMGCS1, HNRNPH2, HOXB2, HOXC6, HSPB6, HSPB8, IFRD2,
IGF2BP3, IL17RB, IL1RN, INSM1, IRS2, ITGA7, ITIH5, JAG1, KCNK3, KCNS3, KDM5D, KLK3, KLK8, KRT14, KRT15, L1CAM, LDLR, LMO3, LPAR6, LPIN1, LRIG1, LRP2, LSM5, LY6D, MAB21L1,
MAF, MAFB, MAOA, MAP7, MAVS, MCFD2, MCOLN1, MEIS2, MFAP5, MINDY1, MOAP1, MSMO1, MTUS1, NAMPT, NBEA, NDFIP1, NELL2, NMU, NR4A2, NTRK2, OAT, P4HTM, PCP4, PCSK1, PEG10,
PELI1, PER1, PER3, PGD, PGRMC2, PI3, PIP, PLIN1, PPL, PRDX4, PRKAR2B, PRPF4, PRUNE2, PTGER3, PTK2, QDPR, RAB25, RAB7A, RAB9A, RAD23B, RAI14, RBM3, RBM47, RBPMS, RDH11,
RGCC, RGS5, RIN2, RPS4Y1, RPS5, RTN1, RTN2, S100A7, SASH1, SC5D, SCD, SCG2, SDC2, SEC23B, SEMA3A, SERPINB2, SERPINB3, SERPINB4, SFRP1, SHB, SHOX2, SIRPA, SLC27A3, SLC6A14, SLCO3A1,
SLURP1, SNAP25, SORBS2, SOX9, SPARC, SPRR1A, SPRR2B, SPRR3, SPTSSA, SSBP2, ST13, STAB1, SUN1, SYBU, TACSTD2, TBC1D8, TBL1X, TBX3, TENM1, TFAP2C, TFPI2, TGM1, THBS4, TIMP3, TMX4,
TNC, TNFRSF11B, TOB1, TOB2, TRIOBP, TSC22D1, TUBB2A, TUBB6, TUFT1, UBB, VWF, ZBTB16, ZMAT4, ZNF160, ZNF589, ZNF652
